Organism: Homo sapiens
Source: Harmonizome dataset LINCS L1000 CMAP CRISPR Knockout Consensus Signatures
Set type: gene perturbation
Association: gene-gene associations by differential expression of gene A following perturbation of gene B
Measurement: gene expression by L1000 assay

Increased expression (250):
SNAP25, SIRT3, DNAJC12, SLC38A1, GNG11, ACOT9, WT1, TXNDC9, MAP7, CHGB, TFPI2, NPTX2, CADM1, PCP4, DHRS2, PEG10, ENPP1, DLK1, TM4SF1, MICAL2, HOMER1, ZBTB16, CDK5R1, NEFH, EFR3A,
COMP, IL13RA2, IFI6, SCG5, L1CAM, SYT1, NMNAT2, PCSK1, KCNJ16, ST6GALNAC5, NEFM, OLFM1, NKX2-1, GLS, TLCD3A, SLC16A6, ABCB1, EREG, ASNS, GRIA2, HSPA1A, SGCG, TRIM9, PLAAT1, FBXO11,
SV2C, DPYSL3, ABAT, SH3GL2, PON2, DNAJC6, SDC2, CLU, SYBU, LMO3, HOXD1, IGF2BP3, SORL1, SNAP91, EIF1AY, BCAT2, CTH, TUBB2B, TENT5A, ELN, COL11A1, RTN2, CACNA1D, NLGN1, ADGRG2,
SPAG16, TGFBI, SEZ6L2, MEN1, AMPH, CEP15, LYPD1, CLCN4, PHACTR2, LBH, SELENOP, IGFBP1, SLC30A1, ASS1, NECTIN3, BAG2, TENM1, ZFPM2, TNFAIP6, ZBTB10, NPY, PDE10A, RAP2A, KRT19, ITGAV,
PSPH, SLC26A3, SGCE, NCAM1, DYNLL1, GPNMB, PIN1, KCNK3, IL6R, ARHGAP29, FOLR1, LIMCH1, TAC1, MEOX1, PRUNE2, TMEM70, TSPYL5, HAVCR1, POGLUT2, EEF1A2, IARS2, LEPROT, STMN2, IRX5, SPOCK1,
SLBP, RNF128, SLC20A1, TSPAN13, ABCC4, GARS1, BRINP1, PDGFD, CXCL13, CYP1B1, KRAS, PCLO, KDM5D, BRD4, KCNS3, NPY1R, SYN1, PRKCB, COL2A1, NRCAM, ACVR1, MYBL1, NLGN4X, GRIK2, KRT20,
SCRG1, NRN1, MYT1L, PDPK1, PPP2R2B, BTF3P11, NPTXR, SLC34A2, PPM1B, MN1, SUSD5, TMEM106B, PCDH9, ATF3, CPE, EPAS1, RGS7, MYBPC1, PRKCZ, PDLIM3, MET, CACNA2D2, APLP2, RNF103, YTHDF1,
TRAF5, FAM30A, LRP8, THBS4, NPTX1, SPTSSA, RGS17, LPIN1, BCAT1, SAT1, ALB, AGT, FABP1, PHTF2, PRMT3, GOLGA8A, ZNF12, KCTD5, GUCY1A1, DPY19L1, TSFM, AP3B2, NEDD4, GPSM2, MXRA7,
SST, PPP1R13B, PDLIM2, YWHAB, ST8SIA1, HMGN3, MAP4K3, SLCO3A1, REEP1, VTCN1, TTC39A, MYCN, KCNB1, PDGFRL, CLDN3, CBS, NRIP3, NSG2, TIMP1, EIF5B, ISG15, ADSS2, CBX3, MARCKSL1, GNAS,
ART3, MOAP1, FAM216A, DMAC2L, PHF14, KLHL7, TNFRSF12A, GGH, APOB, ZBTB18, FUCA1, HOPX, SLC17A7, RNF115, UXS1, PSD3, IER5, PFN1, NAP1L3, ADAMTS3, INHBE, CLDN1, ATP6AP2, TRAF4, CCNA2

Decreased expression (250):
LTF, S100A8, TCN1, CSTA, S100A9, CA2, KRT5, KRT6A, KRT14, FXYD3, TACSTD2, PI3, KRT17, S100A2, XIC, SERPINB5, CA12, KRT6B, TRIM29, SPRR1B, CALML3, SERPINB3, IL1RN, RARRES1, SERPINA1,
KRT16, ITGAM, TFF1, RGCC, SERPINB4, KCTD12, SFRP1, PAK1, KRT13, S100A7, GJA1, SLC4A1, CLEC11A, SPRR1A, LY6D, DEFB1, SERPINB2, OXA1L, PRDX2, KRT15, MLPH, MME, WFDC2, SLPI, DSG3,
S100A14, SLC6A8, TFF3, GSTP1, KLK10, S100P, RB1, CHST15, IRF6, RHCG, FGR, CDH1, OLFM4, CD14, FBP1, MUC5B, CD36, SPRR3, ZNF185, ABHD4, VNN1, LTA4H, TNFSF10, CENPE, GABRP,
MAFB, TMEM45A, SCGB2A1, PITX1, COX7A1, ADAM19, PLAT, CLCA2, TSPAN1, PLBD1, ST6GALNAC2, LGALS2, SPINT2, GPI, FMO2, CTSG, RAPSN, MMP12, DIPK1A, SPRR2B, CES1, POLE2, LYPD3, FGFBP1, ABCA1,
PLEK2, PLCB1, GZMA, LCN2, FCN1, FCGR2B, DPYD, KLK11, EFEMP1, ANO10, GIMAP4, FGL2, NCF2, SLC4A4, PRKAR2B, MS4A6A, FCER1G, IRS2, CXCL12, AQP3, BPI, RAB25, PODXL, S100A12, ANG,
COG7, TP63, LOXL1, HOXB7, SERPINB1, SLC7A7, KLF5, DSP, TLR4, EHBP1, FCGRT, SDC1, P2RY13, MS4A4A, GPX2, PRF1, FABP4, ALOX5AP, SERPINB6, LPAR6, JCHAIN, ARHGEF28, FES, PTEN, PSTPIP2,
AZU1, COXFA4L2, AQP9, SYNE3, LCP2, RAB38, GM2A, UBAC1, PRAME, MECOM, SERPINB9, HK3, ZW10, CREB3L1, F12, MAF, CLNS1A, PRTN3, TADA2A, ACTN1, ANPEP, PLCG2, EYA2, MPP1, RELB,
WDR7, IVNS1ABP, HSD11B2, LGALS13, ADH5, DSC2, ALAD, CRELD2, CAMP, ALDH9A1, XPO7, NHERF1, ACTG2, DYSF, C1orf54, SERPINF1, EDN3, ALDH3A2, MNDA, PITX3, SERPINA3, RARRES2, FCGR3B, TGM2, CHP1,
LCP1, PGD, LXN, HCK, ELANE, CHMP4A, ZNF395, HSP90B2P, TOR1A, CYP4F3, ACO2, PKP1, TKTL1, CTSH, CKAP4, RCBTB2, CDK14, FCGBP, SLC47A1, MT1E, DEPP1, AHSP, PRSS21, GPX3, PTPRE,
SULT1C2, SAMM50, TAGLN, CCR1, ANXA2P2, TYMP, TJP2, HOXB2, CASP1, NMB, RNASE2, MPO, DMBT1, CCR2, TRIB2, RBM23, TRAK1, ATP6V0E2, ALDH1A1, NID1, SIRPA, CDH3, P2RY2, CEACAM6, ITGB4

Set: RLBP1
retinaldehyde binding protein 1. The protein encoded by this gene is a 36-kD water-soluble protein which carries 11-cis-retinaldehyde or 11-cis-retinal as physiologic ligands. It may be a functional component of the visual cycle. Mutations of this gene have been associated with severe rod-cone dystrophy, Bothnia dystrophy (nonsyndromic autosomal recessive retinitis pigmentosa) and retinitis punctata albescens. [provided by RefSeq, Jul 2008] (NCBI Entrez Gene Database, 6017)
Link: https://ncbi.nlm.nih.gov/gene/6017
